Organism: Homo sapiens
Source: Harmonizome dataset NIBR DRUG-seq U2OS MoA Box Gene Expression Profiles
Set type: drug perturbation
Association: gene-drug perturbation associations by differential expression of gene following drug perturbation
Measurement: gene expression by RNA-seq

Increased expression (2):
SHD, LSM7

Set: CA-39-ZJ18_10uM
Dose=10uM, Aspirin, Non-Steroidal Antiinflammatory Drugs;Nitric Oxide Donors;Cyclooxygenase-1 Inhibitors;Cyclooxygenase-2 Inhibitors;TP53 Expression Enhancers targeting PTGS1, PTGS2, TP53 (Novartis, 2244)
Link: https://pubchem.ncbi.nlm.nih.gov/compound/2244
